Gene set: CRCGN010_HEPG2_24H:N07
Species: Homo sapiens
Database: Harmonizome dataset Carcinogenome Chemical Perturbation Carcinogenicity Signatures
Description: vinyl toluene 39.6 um perturbation at 24 h in HEPG2 (Carcinogenome)
Set type: small molecule perturbation
Association: gene-small molecule perturbation associations by differential expression of gene following small molecule perturbation
Measurement: gene expression by L1000 assay

Increased expression (56):
ABCC5 PPARG CHMP6 ATP11B LCN2 NOTCH1 P4HTM MYLK TATDN2 NUDT9 E2F2 SNAP25 GSTZ1 ADGRE5 INPP4B NR3C1 TIAM1 RPP38 ABHD6 MEST TREM1 IKBKE TEX10 GPER1 HLA-DRA
PNKP PTK2 FPGS CEP57 CCNF MAST2 EGF CD40 STARD3 ETS1 LTA PRH1 SLC16A8 CHUK SSTR5 PARL COL15A1 TCFL5 FCHO1 GPATCH8 CYP1B1 NECTIN4 PGCKA1 AKTIP EEF1A2
GNB1L YRDC CATSPERH CBX6 PIK3C2B PSMD3

Decreased expression (43):
- DNAJA3 (DnaJ heat shock protein family (Hsp40) member A3)
- IARS2 (isoleucyl-tRNA synthetase 2, mitochondrial)
- KDM3A (lysine demethylase 3A)
- ENOPH1 (enolase-phosphatase 1)
- ADI1 (acireductone dioxygenase 1)
- NT5DC2 (5'-nucleotidase domain containing 2)
- IDH1 (isocitrate dehydrogenase (NADP(+)) 1)
- CDC20 (cell division cycle 20)
- HSD17B11 (hydroxysteroid 17-beta dehydrogenase 11)
- NUP85 (nucleoporin 85)
- TUBB6 (tubulin beta 6 class V)
- ZNF586 (zinc finger protein 586)
- CHMP4B (charged multivesicular body protein 4B)
- VDAC1 (voltage dependent anion channel 1)
- TLCD3A (TLC domain containing 3A)
- GLOD4 (glyoxalase domain containing 4)
- GNAS (GNAS complex locus)
- CCDC86 (coiled-coil domain containing 86)
- LYPLA1 (lysophospholipase 1)
- MRPL58 (mitochondrial ribosomal protein L58)
- EDEM1 (ER degradation enhancing alpha-mannosidase like protein 1)
- CDKN1B (cyclin dependent kinase inhibitor 1B)
- FGFR4 (fibroblast growth factor receptor 4)
- ARID5B (AT-rich interaction domain 5B)
- NGRN (neugrin, neurite outgrowth associated)
- C2CD5 (C2 calcium dependent domain containing 5)
- STAMBP (STAM binding protein)
- MAP4K4 (mitogen-activated protein kinase kinase kinase kinase 4)
- LAP3 (leucine aminopeptidase 3)
- CTNND1 (catenin delta 1)
- NRIP1 (nuclear receptor interacting protein 1)
- MGRN1 (mahogunin ring finger 1)
- KCTD2 (potassium channel tetramerization domain containing 2)
- MRPS7 (mitochondrial ribosomal protein S7)
- NHERF1 (NHERF family PDZ scaffold protein 1)
- ARL6IP1 (ARL6 interacting reticulophagy regulator 1)
- GRB2 (growth factor receptor bound protein 2)
- PRPF4 (pre-mRNA splicing tri-snRNP complex factor PRPF4)
- CTSV (cathepsin V)
- CCDC6 (coiled-coil domain containing 6)
- PMS2 (PMS1 homolog 2, mismatch repair system component)
- WBP2 (WW domain binding protein 2)
- MORC2 (MORC family CW-type zinc finger 2)
